Organism: Homo sapiens
Source: Harmonizome dataset Tahoe Therapeutics Tahoe 100M Perturbation Atlas
Set type: drug perturbation
Association: gene-drug perturbation associations by differential expression of gene following drug perturbation
Measurement: gene expression by RNA-seq

Increased expression (100):
- AREG (amphiregulin)
- GAPDH (glyceraldehyde-3-phosphate dehydrogenase)
- RPS6 (ribosomal protein S6)
- PHLDA1 (pleckstrin homology like domain family A member 1)
- MUC6 (mucin 6, oligomeric mucus/gel-forming (gene/pseudogene))
- RNF145 (ring finger protein 145)
- PABPC1 (poly(A) binding protein cytoplasmic 1)
- EREG (epiregulin)
- GOLGA4 (golgin A4)
- EIF1 (eukaryotic translation initiation factor 1)
- PNISR (PNN interacting serine and arginine rich protein)
- RBPJ (recombination signal binding protein for immunoglobulin kappa J region)
- PTBP3 (polypyrimidine tract binding protein 3)
- PKM (pyruvate kinase M1/2)
- ABHD2 (abhydrolase domain containing 2, acylglycerol lipase)
- CDH17 (cadherin 17)
- RPLP0 (ribosomal protein lateral stalk subunit P0)
- RPS19 (ribosomal protein S19)
- FTL (ferritin light chain)
- RPLP1 (ribosomal protein lateral stalk subunit P1)
- S100A6 (S100 calcium binding protein A6)
- SETD5 (SET domain containing 5)
- CEACAM5 (CEA cell adhesion molecule 5)
- S100P (S100 calcium binding protein P)
- ESYT2 (extended synaptotagmin 2)
- PCBP2 (poly(rC) binding protein 2)
- SRP54 (signal recognition particle 54)
- MT2A (metallothionein 2A)
- VDR (vitamin D receptor)
- SLC7A11 (solute carrier family 7 member 11)
- SRRM2 (serine/arginine repetitive matrix 2)
- ITGA6 (integrin subunit alpha 6)
- RPL17-C18orf32 (RPL17-C18orf32 readthrough)
- EXOC1 (exocyst complex component 1)
- UBE2B (ubiquitin conjugating enzyme E2 B)
- RPL11 (ribosomal protein L11)
- RPLP2 (ribosomal protein lateral stalk subunit P2)
- YTHDC1 (YTH N6-methyladenosine RNA binding protein C1)
- PLS1 (plastin 1)
- EPS8 (EGFR pathway substrate 8, signaling adaptor)
- WAC (WW domain containing adaptor with coiled-coil)
- RPL12 (ribosomal protein L12)
- P4HA1 (prolyl 4-hydroxylase subunit alpha 1)
- PTEN (phosphatase and tensin homolog)
- RPS12 (ribosomal protein S12)
- PPP1R12A (protein phosphatase 1 regulatory subunit 12A)
- UBA6 (ubiquitin like modifier activating enzyme 6)
- RPL31 (ribosomal protein L31)
- RPL7 (ribosomal protein L7)
- RNF43 (ring finger protein 43)
- FOXO1 (forkhead box O1)
- GNA13 (G protein subunit alpha 13)
- ARHGEF12 (Rho guanine nucleotide exchange factor 12)
- FAM13A (family with sequence similarity 13 member A)
- GSK3B (glycogen synthase kinase 3 beta)
- MINDY2 (MINDY lysine 48 deubiquitinase 2)
- RPS13 (ribosomal protein S13)
- ATP11B (ATPase phospholipid transporting 11B (putative))
- GDF15 (growth differentiation factor 15)
- SRSF11 (serine and arginine rich splicing factor 11)
- RPS8 (ribosomal protein S8)
- RPS27 (ribosomal protein S27)
- EIF2S2 (eukaryotic translation initiation factor 2 subunit beta)
- RPS25 (ribosomal protein S25)
- KMT2E (lysine methyltransferase 2E (inactive))
- RAB10 (RAB10, member RAS oncogene family)
- UBE2R2 (ubiquitin conjugating enzyme E2 R2)
- THOC2 (THO complex subunit 2)
- ZFP36L1 (ZFP36 like 1 zinc finger CCCH-type)
- RPS14 (ribosomal protein S14)
- RPS20 (ribosomal protein S20)
- DNAJC15 (DnaJ heat shock protein family (Hsp40) member C15)
- APLP2 (amyloid beta precursor like protein 2)
- RPS23 (ribosomal protein S23)
- AVL9 (AVL9 cell migration associated)
- MT1E (metallothionein 1E)
- NUP58 (nucleoporin 58)
- TMEM87A (transmembrane protein 87A)
- RELCH (RAB11 binding and LisH domain, coiled-coil and HEAT repeat containing)
- NDUFV2 (NADH:ubiquinone oxidoreductase core subunit V2)
- TXNIP (thioredoxin interacting protein)
- GPCPD1 (glycerophosphocholine phosphodiesterase 1)
- RAB6A (RAB6A, member RAS oncogene family)
- EFHD2 (EF-hand domain family member D2)
- LYSMD3 (LysM domain containing 3)
- TRA2A (transformer 2 alpha homolog)
- GARS1 (glycyl-tRNA synthetase 1)
- HSPD1 (heat shock protein family D (Hsp60) member 1)
- RPL23 (ribosomal protein L23)
- TPR (translocated promoter region, nuclear basket protein)
- CSNK1A1 (casein kinase 1 alpha 1)
- SEC22A (SEC22 homolog A, vesicle trafficking protein)
- RPL39 (ribosomal protein L39)
- TIPARP (TCDD inducible poly(ADP-ribose) polymerase)
- CAPZA1 (capping actin protein of muscle Z-line subunit alpha 1)
- RPL29 (ribosomal protein L29)
- EPCAM (epithelial cell adhesion molecule)
- TMF1 (TATA element modulatory factor 1)
- RPS5 (ribosomal protein S5)
- IGFL2 (IGF like family member 2)

Decreased expression (100):
- HSPA5 (heat shock protein family A (Hsp70) member 5)
- HSP90B1 (heat shock protein 90 beta family member 1)
- NPSR1 (neuropeptide S receptor 1)
- SLC12A2 (solute carrier family 12 member 2)
- EZR (ezrin)
- PTMA (prothymosin alpha)
- GMDS (GDP-mannose 4,6-dehydratase)
- VCL (vinculin)
- AHNAK (AHNAK nucleoprotein)
- HSP90AA1 (heat shock protein 90 alpha family class A member 1)
- ACTN4 (actinin alpha 4)
- NALF1 (NALCN channel auxiliary factor 1)
- GRIN2B (glutamate ionotropic receptor NMDA type subunit 2B)
- TPM4 (tropomyosin 4)
- PIGR (polymeric immunoglobulin receptor)
- GPHN (gephyrin)
- CEMIP (cell migration inducing hyaluronidase 1)
- ITPR2 (inositol 1,4,5-trisphosphate receptor type 2)
- AGAP1 (ArfGAP with GTPase domain, ankyrin repeat and PH domain 1)
- FHIT (fragile histidine triad diadenosine triphosphatase)
- ALCAM (activated leukocyte cell adhesion molecule)
- SPTBN1 (spectrin beta, non-erythrocytic 1)
- ITGB1 (integrin subunit beta 1)
- CALR (calreticulin)
- SCD (stearoyl-CoA desaturase)
- PTPRK (protein tyrosine phosphatase receptor type K)
- ATP1B1 (ATPase Na+/K+ transporting subunit beta 1)
- PDE4D (phosphodiesterase 4D)
- YWHAZ (tyrosine 3-monooxygenase/tryptophan 5-monooxygenase activation protein zeta)
- CTBP2 (C-terminal binding protein 2)
- H1-0 (H1.0 linker histone)
- BCAT1 (branched chain amino acid transaminase 1)
- MYH9 (myosin heavy chain 9)
- TFRC (transferrin receptor)
- LAMA4 (laminin subunit alpha 4)
- HNRNPA2B1 (heterogeneous nuclear ribonucleoprotein A2/B1)
- FAT1 (FAT atypical cadherin 1)
- ANXA1 (annexin A1)
- KRT8 (keratin 8)
- EMP1 (epithelial membrane protein 1)
- CDC42BPA (CDC42 binding protein kinase alpha)
- SAMD5 (sterile alpha motif domain containing 5)
- GPRC5A (G protein-coupled receptor class C group 5 member A)
- KLF5 (KLF transcription factor 5)
- TPT1 (tumor protein, translationally-controlled 1)
- CD55 (CD55 molecule (Cromer blood group))
- SYNE2 (spectrin repeat containing nuclear envelope protein 2)
- MAML3 (mastermind like transcriptional coactivator 3)
- NRXN3 (neurexin 3)
- DDX5 (DEAD-box helicase 5)
- APP (amyloid beta precursor protein)
- TNFRSF10B (TNF receptor superfamily member 10b)
- GNAQ (G protein subunit alpha q)
- DENND1A (DENN domain containing 1A)
- FOS (Fos proto-oncogene, AP-1 transcription factor subunit)
- RRBP1 (ribosome binding protein 1)
- PDIA4 (protein disulfide isomerase family A member 4)
- CANX (calnexin)
- MECOM (MDS1 and EVI1 complex locus)
- MYO5B (myosin VB)
- FRMD5 (FERM domain containing 5)
- TCF12 (transcription factor 12)
- RPS2 (ribosomal protein S2)
- PARD3B (par-3 family cell polarity regulator beta)
- IFRD1 (interferon related developmental regulator 1)
- TRIO (trio Rho guanine nucleotide exchange factor)
- EXT1 (exostosin glycosyltransferase 1)
- SLC35F3 (solute carrier family 35 member F3)
- PRKDC (protein kinase, DNA-activated, catalytic subunit)
- NDRG1 (N-myc downstream regulated 1)
- RNF217 (ring finger protein 217)
- HNRNPU (heterogeneous nuclear ribonucleoprotein U)
- HMGB1 (high mobility group box 1)
- EIF3A (eukaryotic translation initiation factor 3 subunit A)
- FUT8 (fucosyltransferase 8)
- TNFRSF21 (TNF receptor superfamily member 21)
- LMNA (lamin A/C)
- KANK1 (KN motif and ankyrin repeat domains 1)
- CTNNA1 (catenin alpha 1)
- FHL2 (four and a half LIM domains 2)
- EPB41L2 (erythrocyte membrane protein band 4.1 like 2)
- IGF1R (insulin like growth factor 1 receptor)
- LIMS1 (LIM zinc finger domain containing 1)
- RHPN2 (rhophilin Rho GTPase binding protein 2)
- SNTB1 (syntrophin beta 1)
- NSD2 (nuclear receptor binding SET domain protein 2)
- ANXA11 (annexin A11)
- CCND1 (cyclin D1)
- JUN (Jun proto-oncogene, AP-1 transcription factor subunit)
- FOXP1 (forkhead box P1)
- AGR2 (anterior gradient 2, protein disulphide isomerase family member)
- TUFT1 (tuftelin 1)
- PRELID2 (PRELI domain containing 2)
- MDM2 (MDM2 proto-oncogene)
- ABR (ABR activator of RhoGEF and GTPase)
- WDR1 (WD repeat domain 1)
- SMYD3 (SET and MYND domain containing 3)
- SLCO3A1 (solute carrier organic anion transporter family member 3A1)
- TMSB10 (thymosin beta 10)
- MTAP (methylthioadenosine phosphorylase)

Gene set: Ranolazine_LS 180
Ranolazine perturbation in LS 180 cell line (Tahoe Therapeutics)
